Organism: Homo sapiens
Source: Harmonizome dataset CMAP Signatures of Differentially Expressed Genes for Small Molecules
Set type: small molecule perturbation
Association: gene-small molecule associations by differential expression of gene following small molecule perturbation
Measurement: gene expression by microarray

Increased expression (99):
- CHI3L1 (chitinase 3 like 1)
- ARNT (aryl hydrocarbon receptor nuclear translocator)
- MMP25 (matrix metallopeptidase 25)
- H2BC15 (H2B clustered histone 15)
- IKBKE (inhibitor of nuclear factor kappa B kinase subunit epsilon)
- COX6A2 (cytochrome c oxidase subunit 6A2)
- ARL4C (ARF like GTPase 4C)
- HSD17B14 (hydroxysteroid 17-beta dehydrogenase 14)
- POLL (DNA polymerase lambda)
- SOX15 (SRY-box transcription factor 15)
- PCDHGA10 (protocadherin gamma subfamily A, 10)
- PODNL1 (podocan like 1)
- GJA8 (gap junction protein alpha 8)
- HOXB6 (homeobox B6)
- MMRN2 (multimerin 2)
- AIF1 (allograft inflammatory factor 1)
- NSD3 (nuclear receptor binding SET domain protein 3)
- EGFR (epidermal growth factor receptor)
- ZNF136 (zinc finger protein 136)
- SCAPER (S-phase cyclin A associated protein in the ER)
- NEB (nebulin)
- KDM4C (lysine demethylase 4C)
- LLPH (LLP homolog, long-term synaptic facilitation factor)
- COL1A1 (collagen type I alpha 1 chain)
- HFE (homeostatic iron regulator)
- NPR2 (natriuretic peptide receptor 2)
- PLCB1 (phospholipase C beta 1)
- CAMK2B (calcium/calmodulin dependent protein kinase II beta)
- SYT5 (synaptotagmin 5)
- IFT122 (intraflagellar transport 122)
- NIPAL2 (NIPA like domain containing 2)
- CCDC57 (coiled-coil domain containing 57)
- NAAA (N-acylethanolamine acid amidase)
- GRM8 (glutamate metabotropic receptor 8)
- FGF6 (fibroblast growth factor 6)
- CCHCR1 (coiled-coil alpha-helical rod protein 1)
- ZNF117 (zinc finger protein 117)
- VPS45 (vacuolar protein sorting 45 homolog)
- PAX5 (paired box 5)
- TK2 (thymidine kinase 2)
- OAS2 (2'-5'-oligoadenylate synthetase 2)
- RALGPS2 (Ral GEF with PH domain and SH3 binding motif 2)
- ABCD1 (ATP binding cassette subfamily D member 1)
- IFT22 (intraflagellar transport 22)
- CTSE (cathepsin E)
- LAT2 (linker for activation of T cells family member 2)
- H1-4 (H1.4 linker histone, cluster member)
- FZR1 (fizzy and cell division cycle 20 related 1)
- PDE6C (phosphodiesterase 6C)
- LSM14B (LSM family member 14B)
- PRUNE2 (prune homolog 2 with BCH domain)
- SPTLC2 (serine palmitoyltransferase long chain base subunit 2)
- VPS37A (VPS37A subunit of ESCRT-I)
- DOK4 (docking protein 4)
- MCAM (melanoma cell adhesion molecule)
- SPN (sialophorin)
- PLK4 (polo like kinase 4)
- USP29 (ubiquitin specific peptidase 29)
- CDC25C (cell division cycle 25C)
- NEK9 (NIMA related kinase 9)
- ZZEF1 (zinc finger ZZ-type and EF-hand domain containing 1)
- RPL18 (ribosomal protein L18)
- PRODH (proline dehydrogenase 1)
- RBM3 (RNA binding motif protein 3)
- ZCCHC14 (zinc finger CCHC-type containing 14)
- LOXL3 (lysyl oxidase like 3)
- GRIP2 (glutamate receptor interacting protein 2)
- TRIB2 (tribbles pseudokinase 2)
- FCER1G (Fc epsilon receptor Ig)
- GAS7 (growth arrest specific 7)
- FLOT1 (flotillin 1)
- PEX5 (peroxisomal biogenesis factor 5)
- PTPRA (protein tyrosine phosphatase receptor type A)
- ABCC3 (ATP binding cassette subfamily C member 3)
- DIO2 (iodothyronine deiodinase 2)
- TNFAIP2 (TNF alpha induced protein 2)
- CBFA2T2 (CBFA2/RUNX1 partner transcriptional co-repressor 2)
- MORN1 (MORN repeat containing 1)
- EXOC6B (exocyst complex component 6B)
- IRS2 (insulin receptor substrate 2)
- ZNF749 (zinc finger protein 749)
- TTC38 (tetratricopeptide repeat domain 38)
- PPM1F (protein phosphatase, Mg2+/Mn2+ dependent 1F)
- PDE6B (phosphodiesterase 6B)
- SLC17A7 (solute carrier family 17 member 7)
- DSTYK (dual serine/threonine and tyrosine protein kinase)
- ITGA10 (integrin subunit alpha 10)
- ZNF362 (zinc finger protein 362)
- ABCA7 (ATP binding cassette subfamily A member 7)
- ARHGEF1 (Rho guanine nucleotide exchange factor 1)
- ARVCF (ARVCF delta catenin family member)
- HNF1A (HNF1 homeobox A)
- MAF (MAF bZIP transcription factor)
- FAM182B (family with sequence similarity 182 member B)
- ZNF407 (zinc finger protein 407)
- L3MBTL1 (L3MBTL histone methyl-lysine binding protein 1)
- PCM1 (pericentriolar material 1)
- SCNN1A (sodium channel epithelial 1 subunit alpha)
- MTA2 (metastasis associated 1 family member 2)

Decreased expression (98):
- ABHD17B (abhydrolase domain containing 17B, depalmitoylase)
- ABHD18 (abhydrolase domain containing 18)
- ACAD10 (acyl-CoA dehydrogenase family member 10)
- ARFGAP1 (ARF GTPase activating protein 1)
- ARHGEF6 (Rac/Cdc42 guanine nucleotide exchange factor 6)
- ASPHD1 (aspartate beta-hydroxylase domain containing 1)
- ATP13A2 (ATPase cation transporting 13A2)
- B4GALNT1 (beta-1,4-N-acetyl-galactosaminyltransferase 1)
- BAHD1 (bromo adjacent homology domain containing 1)
- C5 (complement C5)
- CAMKMT (calmodulin-lysine N-methyltransferase)
- CAMTA1 (calmodulin binding transcription activator 1)
- CBX7 (chromobox 7)
- CBY1 (chibby 1, beta catenin antagonist)
- CDKL3 (cyclin dependent kinase like 3)
- CFAP69 (cilia and flagella associated protein 69)
- CHIC2 (cysteine rich hydrophobic domain 2)
- CLN6 (CLN6 transmembrane ER protein)
- COL4A5 (collagen type IV alpha 5 chain)
- CRLF1 (cytokine receptor like factor 1)
- EEF1AKMT3 (EEF1A lysine methyltransferase 3)
- EPB41L5 (erythrocyte membrane protein band 4.1 like 5)
- ERMAP (erythroblast membrane associated protein (Scianna blood group))
- F3 (coagulation factor III, tissue factor)
- FAM169A (family with sequence similarity 169 member A)
- FAM50B (family with sequence similarity 50 member B)
- FANCE (FA complementation group E)
- FBXW7 (F-box and WD repeat domain containing 7)
- FMO4 (flavin containing dimethylaniline monoxygenase 4)
- GLI3 (GLI family zinc finger 3)
- GLS2 (glutaminase 2)
- GMEB1 (glucocorticoid modulatory element binding protein 1)
- GTF2A1 (general transcription factor IIA subunit 1)
- HGSNAT (heparan-alpha-glucosaminide N-acetyltransferase)
- IGSF1 (immunoglobulin superfamily member 1)
- IL15RA (interleukin 15 receptor subunit alpha)
- IL17RB (interleukin 17 receptor B)
- INF2 (inverted formin 2)
- IRF7 (interferon regulatory factor 7)
- KDM5C (lysine demethylase 5C)
- KREMEN2 (kringle containing transmembrane protein 2)
- LMNB1 (lamin B1)
- LRRC20 (leucine rich repeat containing 20)
- MAP3K6 (mitogen-activated protein kinase kinase kinase 6)
- MAST3 (microtubule associated serine/threonine kinase 3)
- MINDY1 (MINDY lysine 48 deubiquitinase 1)
- MMP15 (matrix metallopeptidase 15)
- MORC3 (MORC family CW-type zinc finger 3)
- NBEAL2 (neurobeachin like 2)
- NDE1 (nudE neurodevelopment protein 1)
- NES (nestin)
- OGFRL1 (opioid growth factor receptor like 1)
- PARD6A (par-6 family cell polarity regulator alpha)
- PELI1 (pellino E3 ubiquitin protein ligase 1)
- PGP (phosphoglycolate phosphatase)
- PILRB (paired immunoglobin like type 2 receptor beta)
- POLR3D (RNA polymerase III subunit D)
- PPP4R3B (protein phosphatase 4 regulatory subunit 3B)
- PRKX (protein kinase cAMP-dependent X-linked catalytic subunit)
- PYCR3 (pyrroline-5-carboxylate reductase 3)
- RASAL1 (RAS protein activator like 1)
- RBL1 (RB transcriptional corepressor like 1)
- RFNG (RFNG O-fucosylpeptide 3-beta-N-acetylglucosaminyltransferase)
- RNF19A (ring finger protein 19A, RBR E3 ubiquitin protein ligase)
- SAMD9 (sterile alpha motif domain containing 9)
- SCAI (suppressor of cancer cell invasion)
- SCAP (SREBF chaperone)
- SEC61A2 (SEC61 translocon subunit alpha 2)
- SEMA4D (semaphorin 4D)
- SGTA (small glutamine rich tetratricopeptide repeat co-chaperone alpha)
- SLC26A6 (solute carrier family 26 member 6)
- SLC2A4RG (SLC2A4 regulator)
- SLC36A1 (solute carrier family 36 member 1)
- SLC38A12 (solute carrier family 38 member 12)
- SLC68A1 (solute carrier family 68 member 1)
- SNAPC2 (small nuclear RNA activating complex polypeptide 2)
- STARD3 (StAR related lipid transfer domain containing 3)
- SYNGR3 (synaptogyrin 3)
- SYT17 (synaptotagmin 17)
- TBX19 (T-box transcription factor 19)
- TIMM50 (translocase of inner mitochondrial membrane 50)
- TMEM132A (transmembrane protein 132A)
- TMSB15A (thymosin beta 15A)
- TOM1 (target of myb1 membrane trafficking protein)
- TSPAN15 (tetraspanin 15)
- TUBA3D (tubulin alpha 3d)
- UBXN6 (UBX domain protein 6)
- UPP1 (uridine phosphorylase 1)
- USB1 (U6 snRNA biogenesis phosphodiesterase 1)
- VPS39 (VPS39 subunit of HOPS complex)
- WBP1L (WW domain binding protein 1 like)
- YJU2B (YJU2 splicing factor homolog B)
- ZBTB48 (zinc finger and BTB domain containing 48)
- ZNF14 (zinc finger protein 14)
- ZNF16 (zinc finger protein 16)
- ZNF268 (zinc finger protein 268)
- ZNF492 (zinc finger protein 492)
- ZNF552 (zinc finger protein 552)

Set: gabapentin-7229
